Organism: Homo sapiens
Source: Harmonizome dataset Tahoe Therapeutics Tahoe 100M Perturbation Atlas
Set type: drug perturbation
Association: gene-drug perturbation associations by differential expression of gene following drug perturbation
Measurement: gene expression by RNA-seq

Increased expression (100):
HSP90AA1 HSP90AB1 FMNL2 UBC PSMD14 ARIH1 ZFAND3 KTN1 BIRC6 NFAT5 EEF2 TRIO WAC GBE1 SPAG9 HNRNPC MACF1 TPM3 UBR5 HSPA1B UBR3 PTK2 NCKAP1 ANKRD11 SLMAP
APP RBM39 TPD52 RPS4Y1 ZSWIM6 KIF1B RAB7A CHD1 CSNK1A1 PCBP2 ELL2 CNOT1 RBPJ HSPA1A RBM25 MYH9 KCMF1 FOXO3 HIVEP2 PSMC6 HNRNPU RICTOR KMT2C HNRNPA2B1 NPLOC4
MARCHF6 OLA1 PPP1R15A USP36 UBASH3B PUM2 HELZ RANBP10 PPP6R3 CCNL1 CUL3 LPP PSMD11 ZNF207 TRA2A MLLT10 HSPD1 PSME4 CYP24A1 ADAM17 DYRK1A PUM1 FLNA ELOVL5 FNDC3B
ABTB2 PSMD1 HSPA9 ZNF292 PNN WDR43 AFF4 UBAP2L COPA STRN3 CABIN1 EEF1A1 CTNNA1 PPP2R5E CTNNBL1 KLC1 SIK3 RPL3 PAPOLA GLG1 HNRNPA1 RSRC2 NOP58 SAMD4A SF3B1

Decreased expression (100):
GAPDH, MT2A, ROBO2, VIM, TMSB10, FTL, GRAMD1B, IER3, TM4SF1, THSD4, ACTG1, HSPA6, RPL19, TFPI2, IGF2, S100A6, RPL35A, STC1, TXNRD1, BICC1, CCL2, RPS21, RPL11, RPL37A, CYP1B1,
RPS27A, PYGL, BASP1, TPM4, EGR1, LDHA, TPT1, SLC38A1, NQO1, RPS29, PTMA, FGB, RPL31, HSPA8, PFN1, IGFBP4, RPLP1, RPS23, SLC38A2, RPS8, S100A10, RPS19, COXFA4L3, RPLP0, YWHAB,
S100A11, CALM1, TOP2A, MYL12A, CLU, RPS24, SERPINE2, PM20D1, IMMP2L, RPS6, RPL9, RPS5, NEGR1, ARPC2, NNMT, NUCKS1, ENO1, PRDX1, SLC35F3, POTEF, MYL12B, RPS15, OSMR, ZBTB20, PITPNC1,
RPS14, RPS16, EHBP1, RPL36AL, PKM, EDIL3, RPL30, COX4I1, ACTR2, TAGLN2, RPL36, ASPH, UBB, SEMA3A, HDAC9, RPL23, RPL26, EFNA5, RPS11, HMGA1, INHBA, TTC28, RPL28, PTPRG, ZMYND8

Gene list: Bortezomib_NCI-H2030
Bortezomib perturbation in NCI-H2030 cell line (Tahoe Therapeutics)
